# Up-regulated Genes In Pons Of ATXN3-dupKI HET Mice GSE117605

Organism: Mus musculus
Source: Enrichr library HDSigDB Mouse 2021
Set type: gene signatures collected for Huntington's disease research
Resource: https://www.hdinhd.org/

Genes (139):
- Acadm (acyl-Coenzyme A dehydrogenase, medium chain)
- Ace (angiotensin I converting enzyme)
- Acss3 (acyl-CoA synthetase short-chain family member 3)
- Acy3 (aminoacylase 3)
- Adcy6 (adenylate cyclase 6)
- Adgrg5 (adhesion G protein-coupled receptor G5)
- Adora2a (adenosine A2a receptor)
- Alk (anaplastic lymphoma kinase)
- Angpt1 (angiopoietin 1)
- Anxa11 (annexin A11)
- Aqp1 (aquaporin 1)
- Arl10 (ADP-ribosylation factor-like 10)
- Bcl2l14 (BCL2 like 14)
- Carhsp1 (calcium regulated heat stable protein 1)
- Ccnd2 (cyclin D2)
- Cd82 (CD82 antigen)
- Cdkn1b (cyclin dependent kinase inhibitor 1B)
- Chdh (choline dehydrogenase)
- Col8a1 (collagen, type VIII, alpha 1)
- Col8a2 (collagen, type VIII, alpha 2)
- Cpox (coproporphyrinogen oxidase)
- Crb2 (crumbs family member 2)
- Ctnnd1 (catenin delta 1)
- Cyb5d1 (cytochrome b5 domain containing 1)
- Ddx60 (DExD/H box helicase 60)
- Dmrta1 (doublesex and mab-3 related transcription factor like family A1)
- Dok1 (docking protein 1)
- Dpf1 (double PHD fingers 1)
- Dr1 (down-regulator of transcription 1)
- Dusp3 (dual specificity phosphatase 3 (vaccinia virus phosphatase VH1-related))
- Dynll2 (dynein light chain LC8-type 2)
- E2f2 (E2F transcription factor 2)
- Eda2r (ectodysplasin A2 receptor)
- Eif4ebp2 (eukaryotic translation initiation factor 4E binding protein 2)
- Emx1 (empty spiracles homeobox 1)
- Enpp2 (ectonucleotide pyrophosphatase/phosphodiesterase 2)
- Erf (Ets2 repressor factor)
- Fam120c (family with sequence similarity 120, member C)
- Fcrl6 (Fc receptor-like 6)
- Fgfr4 (fibroblast growth factor receptor 4)
- Fkbp9 (FK506 binding protein 9)
- Foxo4 (forkhead box O4)
- Frat1 (frequently rearranged in advanced T cell lymphomas)
- Fus (fused in sarcoma)
- Fzd4 (frizzled class receptor 4)
- Galnt10 (polypeptide N-acetylgalactosaminyltransferase 10)
- Glt1d1 (glycosyltransferase 1 domain containing 1)
- Gnai1 (G protein subunit alpha i1)
- Hmgb1 (high mobility group box 1)
- Hspa1l (heat shock protein 1-like)
- Id1 (inhibitor of DNA binding 1, HLH protein)
- Il12rb1 (interleukin 12 receptor, beta 1)
- Il17rb (interleukin 17 receptor B)
- Il17rd (interleukin 17 receptor D)
- Inka2 (inka box actin regulator 2)
- Itpripl1 (inositol 1,4,5-triphosphate receptor interacting protein-like 1)
- Kctd14 (potassium channel tetramerisation domain containing 14)
- Klhl28 (kelch-like 28)
- Krt7 (keratin 7)
- Lctl (lactase-like)
- Lin28a (lin-28 homolog A)
- Lix1l (Lix1-like)
- Macc1 (metastasis associated in colon cancer 1)
- Man1b1 (mannosidase, alpha, class 1B, member 1)
- Moap1 (modulator of apoptosis 1)
- Myod1 (myogenic differentiation 1)
- Naaladl2 (N-acetylated alpha-linked acidic dipeptidase-like 2)
- Nid2 (nidogen 2)
- Nsg2 (neuron specific gene family member 2)
- Nudt21 (nudix hydrolase 21)
- Otud7b (OTU domain containing 7B)
- Pam (peptidylglycine alpha-amidating monooxygenase)
- Pax5 (paired box 5)
- Pla2g4a (phospholipase A2, group IVA (cytosolic, calcium-dependent))
- Pla2g5 (phospholipase A2, group V)
- Pld6 (phospholipase D family member 6)
- Pou3f4 (POU domain, class 3, transcription factor 4)
- Ppie (peptidylprolyl isomerase E (cyclophilin E))
- Ppp1r3b (protein phosphatase 1, regulatory subunit 3B)
- Ppp1r3e (protein phosphatase 1, regulatory subunit 3E)
- Prob1 (proline rich basic protein 1)
- Ptgfrn (prostaglandin F2 receptor negative regulator)
- Pwp2 (PWP2 periodic tryptophan protein homolog (yeast))
- Qtrt2 (queuine tRNA-ribosyltransferase accessory subunit 2)
- Rab20 (RAB20, member RAS oncogene family)
- Rccd1 (RCC1 domain containing 1)
- Rhpn2 (rhophilin, Rho GTPase binding protein 2)
- Rnf43 (ring finger protein 43)
- Rp1l1 (retinitis pigmentosa 1 homolog like 1)
- Sack1b (scaffolding CK1 anchoring protein B)
- Scn2b (sodium channel, voltage-gated, type II, beta)
- Sebox (SEBOX homeobox)
- Sec14l4 (SEC14-like lipid binding 4)
- Selenov (selenoprotein V)
- Septin2 (septin 2)
- Serpina7 (serine (or cysteine) peptidase inhibitor, clade A (alpha-1 antiproteinase, antitrypsin), member 7)
- Sft2d2 (SFT2 domain containing 2)
- Shq1 (SHQ1 homolog (S. cerevisiae))
- Slamf7 (SLAM family member 7)
- Slc13a5 (solute carrier family 13 (sodium-dependent citrate transporter), member 5)
- Slc27a6 (solute carrier family 27 (fatty acid transporter), member 6)
- Slc37a2 (solute carrier family 37 (glycerol-3-phosphate transporter), member 2)
- Slc45a3 (solute carrier family 45, member 3)
- Slfn5 (schlafen 5)
- Smoc1 (SPARC related modular calcium binding 1)
- Snx11 (sorting nexin 11)
- Socs7 (suppressor of cytokine signaling 7)
- Spint2 (serine protease inhibitor, Kunitz type 2)
- Srpx (sushi-repeat-containing protein)
- Sstr1 (somatostatin receptor 1)
- Tceal1 (transcription elongation factor A (SII)-like 1)
- Themis (thymocyte selection associated)
- Tjp3 (tight junction protein 3)
- Tmc3 (transmembrane channel-like gene family 3)
- Tmc6 (transmembrane channel-like gene family 6)
- Tmcc3 (transmembrane and coiled coil domains 3)
- Tmem74 (transmembrane protein 74)
- Tmem79 (transmembrane protein 79)
- Tmprss11d (transmembrane protease, serine 11d)
- Tmprss4 (transmembrane protease, serine 4)
- Tnfrsf13c (tumor necrosis factor receptor superfamily, member 13c)
- Tnfsf18 (tumor necrosis factor (ligand) superfamily, member 18)
- Tnfsf9 (tumor necrosis factor (ligand) superfamily, member 9)
- Tns4 (tensin 4)
- Trim56 (tripartite motif-containing 56)
- Trpm1 (transient receptor potential cation channel, subfamily M, member 1)
- Trpv4 (transient receptor potential cation channel, subfamily V, member 4)
- Tyr (tyrosinase)
- Uxs1 (UDP-glucuronate decarboxylase 1)
- Vash1 (vasohibin 1)
- Vat1 (vesicle amine transport 1)
- Wdr27 (WD repeat domain 27)
- Wnt10b (WNT family member 10B)
- Wnt3a (WNT family member 3A)
- Xpnpep2 (X-prolyl aminopeptidase (aminopeptidase P) 2, membrane-bound)
- Yap1 (yes-associated protein 1)
- Zbtb8b (zinc finger and BTB domain containing 8b)
- Zgpat (zinc finger, CCCH-type with G patch domain)
- Zscan10 (zinc finger and SCAN domain containing 10)

Study: GSE117605
